Gene set: CRCGN014_HEPG2_3H:A03
Species: Homo sapiens
Database: Harmonizome dataset Carcinogenome Chemical Perturbation Carcinogenicity Signatures
Description: UnTrt perturbation at 3 h in HEPG2 (Carcinogenome)
Set type: small molecule perturbation
Association: gene-small molecule perturbation associations by differential expression of gene following small molecule perturbation
Measurement: gene expression by L1000 assay

Increased expression (23):
CXCL2, LCN2, MLLT11, GSTZ1, P4HTM, STK10, TIAM1, KIF5C, RPL39L, CHMP6, MEST, RRS1, CLPX, SAA2, MAMLD1, MMP2, LOC122526780, ETS1, SHB, NOSIP, RAB21, IKBKE, INAVA

Decreased expression (14):
ZNF586, CD320, TARBP1, ZMIZ1, OXA1L, MRPS16, HEATR1, GNAS, CCNH, IARS2, COG7, TLCD3A, TRAP1, CSK
